BRD-K67868012_PI-103_BT20_24_h_1.11_um
Homo sapiens, Harmonizome dataset LINCS L1000 CMAP Signatures of Differentially Expressed Genes for Small Molecules

Set type: small molecule perturbation
Association: gene-small molecule associations by differential expression of gene following small molecule perturbation
Measurement: gene expression by L1000 assay

Increased expression (145):
PRSS8 CCDC28A MKNK2 SERINC1 CP MT1H TBC1D15 FOXO4 HECA RGS5 EXPH5 GPR137B NUPR1 RNF103 STOM HCLS1 CD59 HBP1 ABHD4 MT1F AZGP1 RAPGEF2 N4BP2L1 MAN2A1 ZNF91
ITPR2 MAP1LC3B CAMLG MYO1D GLUL MME NBR1 HMOX1 CALCOCO1 UBE2B GBP2 INPP4B OXTR CD55 PEX11A H2BC5 1060P11.3 CDKN1B ULK1 CBLB IL1R1 PNRC1 WDR19 SYF2 KLHDC2
ATG14 SLC38A1 OGT MT1G WDTC1 RTN2 NEAT1 RALGDS CFLAR SOS2 PPL CYTH1 PTPRC F13A1 DEPP1 PLEKHA5 NNMT PBXIP1 PDCD4 NOS3 CTDSP2 YPEL5 PDGFD H3C10 KLF9
TSC22D3 ANKRD36B EFEMP1 DOCK9 SAT1 PCMTD2 C1QB TNFSF10 H1-0 RNASE1 STAB1 H2BC21 MYO6 IRS2 TMEM59 EAPP SCNN1A SAMSN1 HDAC5 H2AC6 TPP1 PLAAT4 CDK19 INSR GABARAPL1
LAMP2 MARF1 PGGHG KLHL24 SOX4 MVP PIK3IP1 LGALS8 BRD8 ABCG1 TRAK2 CCNG2 BAZ2B RB1CC1 SATB1 AAMDC TCF4 LRP10 SPSB3 MXI1 NAV2 MT1X PRKAR2B CTSB CFB
SLC35E2B ERBB4 IFITM1 CYBRD1 LXN N4BP2L2 TXNIP CLEC2B VPS13C DNAJB2 GRN C1RL APOD ERBB3 LCN2 MT1HL1 ABCA1 CAST SELENOP H1-2

Decreased expression (115):
ACTN1, ADORA2B, AK4, BNIP3, CAPN2, CCNE2, CD24, CDC25A, CDC6, CDK4, CENPN, CENPU, CKB, COTL1, CSE1L, CSRP1, CTPS1, CYCS, CYP1B1, DBI, DKC1, DNAJC9, DTL, EBP, EGR2,
ENO1, FAH, FASN, FEN1, FOSL1, GAL, GGCT, GINS1, GINS2, GPI, HBEGF, HOMER1, HSPA8, JAG1, JUN, KLF4, KRT19, LAGE3, LRP8, LRRC59, MAK16, MCM10, MCM2, MCM3, MCM4,
MCM5, MCM6, MELK, MICAL2, MRPL12, MRTO4, MTHFD1, MYBL1, MYBL2, NCAPG2, NME1, NOLC1, NOP56, NPR3, NUP205, ODC1, PAICS, PCNA, PDSS1, PFKP, PGAM1, PGM1, PHLDA2, PKM, PLOD2,
PNP, POLE2, PPARG, PPIF, PRDX2, PRDX4, PRMT1, PYCR1, RAD51C, RANBP1, RFC3, RFC4, RFC5, RIOX2, RRM2, S100A10, S100A2, SHCBP1, SKP2, SNX10, SRM, STRA13, SUV39H1, TFRC, TGFA,
TIPIN, TK1, TLCD3A, TPM1, TRIP13, TUBB, TUBB2A, TUBB4B, TUBB6, TUBG1, TYMS, UCHL5, VRK1, WSB2, ZWINT
